Organism: Homo sapiens
Source: Harmonizome dataset Tahoe Therapeutics Tahoe 100M Perturbation Atlas
Set type: drug perturbation
Association: gene-drug perturbation associations by differential expression of gene following drug perturbation
Measurement: gene expression by RNA-seq

Increased expression (100):
LMO7, SMAD3, SPTBN1, TJP1, MACC1, DSCAM, VCL, ANXA2, AKAP13, MYO1E, DNAJC15, STK24, SIPA1L2, EXT1, ELOF1, LRCH1, EFNB2, SLC12A2, AREG, EZR, FNDC3B, SHB, FZR1, SQSTM1, BCLAF1,
SPAG9, BCL2L1, NFAT5, EPS8, CYP3A5, PABPC1, IMMP2L, SAMD4A, ATP11A, INTS6, MGAT5, GULP1, BTBD9, TNFRSF21, ITGA2, ANKRD10, HIVEP2, LPP, MYO5B, VMP1, CTBP2, ZNF292, SLK, HUWE1, ZSWIM6,
CHST11, CTNNA1, USP53, NAMPT, SEC31A, EREG, HNRNPA2B1, RIGI, OCLN, ITGA6, ERN1, SOD2, GCLC, N4BP2L2, RFFL, ARIH1, PPP1R15A, RAB7A, ZHX2, B4GALT5, PMM2, SDC4, NABP1, TRIO, FAT1,
DIAPH1, RDH10, STAT3, MCL1, RUNX1, KYNU, MAP3K5, TRIP12, DUSP10, DNAJC3, ZCCHC7, SUCO, ARHGAP5, RAPGEF2, HNRNPC, FNIP1, VPS37B, MAP7, SLC7A1, EPHB2, PPP6R3, EIF3A, PLSCR1, RND3, ZC3HAV1

Decreased expression (100):
B2M, GAPDH, HLA-B, PKM, ZMYND8, LCN2, NDRG1, HSP90B1, PTMA, IFI6, TMSB10, IFI27, EGR1, RPLP1, TXNIP, LOC112694756, FTL, RPS6, RPL35A, MT2A, HLA-C, EGLN3, HLA-A, SLC38A1, RPS19,
H1-0, CST3, RPL19, S100A6, RPL23, ANXA4, MUC13, LYZ, RPS24, ABCA1, PLA2G2A, VDAC1, XAF1, RPL34, APOL1, CSTB, NEDD9, RPS27, POTEF, ENO1, TFF3, RPL28, KRT19, DSTN, NT5C3A,
ELF3, PTBP3, IRF2BP2, GNAS, EPSTI1, NPSR1, S100A9, RHOBTB3, ZKSCAN1, NUCKS1, RPL31, RPL12, EIF1, SSH2, EPCAM, CTSD, RPL11, S100A10, LY6E, KIF16B, HMGB1, IFITM3, DDX60, GCC2, ATP1B1,
HSPA5, HLA-E, RPS8, RNF149, RNF43, RPL37, TPI1, PTGR1, NCKAP5, ERO1A, BMP4, CSTPP1, TRIM56, ARL6IP1, RPLP2, SERF2, SRRM2, H3-3B, GPX2, LIMA1, LUC7L3, MT1X, UBC, RPS14, ISG15

Gene list: Quinestrol_COLO 205
Quinestrol perturbation in COLO 205 cell line (Tahoe Therapeutics)
